Organism: Homo sapiens
Source: Harmonizome dataset Tahoe Therapeutics Tahoe 100M Perturbation Atlas
Set type: drug perturbation
Association: gene-drug perturbation associations by differential expression of gene following drug perturbation
Measurement: gene expression by RNA-seq

Increased expression (100):
- PDE4D (phosphodiesterase 4D)
- BACE2 (beta-secretase 2)
- ERO1A (endoplasmic reticulum oxidoreductase 1 alpha)
- NDRG1 (N-myc downstream regulated 1)
- LAMB3 (laminin subunit beta 3)
- ATP2C2 (ATPase secretory pathway Ca2+ transporting 2)
- TXNRD1 (thioredoxin reductase 1)
- GBE1 (1,4-alpha-glucan branching enzyme 1)
- SAMD4A (sterile alpha motif domain containing 4A)
- AHNAK (AHNAK nucleoprotein)
- IGF2 (insulin like growth factor 2)
- ITGA2 (integrin subunit alpha 2)
- JMJD1C (jumonji domain containing 1C)
- OGA (O-GlcNAcase)
- KMT2C (lysine methyltransferase 2C)
- CEMIP (cell migration inducing hyaluronidase 1)
- SMURF1 (SMAD specific E3 ubiquitin protein ligase 1)
- HLA-B (major histocompatibility complex, class I, B)
- TMSB10 (thymosin beta 10)
- FNDC3B (fibronectin type III domain containing 3B)
- ENO1 (enolase 1)
- NAP1L1 (nucleosome assembly protein 1 like 1)
- SCD (stearoyl-CoA desaturase)
- FOXP1 (forkhead box P1)
- MMAB (metabolism of cobalamin associated B)
- PKM (pyruvate kinase M1/2)
- GPHN (gephyrin)
- TM4SF1 (transmembrane 4 L six family member 1)
- VIM (vimentin)
- DOCK5 (dedicator of cytokinesis 5)
- ZC3HAV1 (zinc finger CCCH-type containing, antiviral 1)
- FBXL13 (F-box and leucine rich repeat protein 13)
- NAMPT (nicotinamide phosphoribosyltransferase)
- ANKIB1 (ankyrin repeat and IBR domain containing 1)
- GALNT2 (polypeptide N-acetylgalactosaminyltransferase 2)
- PPP1R15A (protein phosphatase 1 regulatory subunit 15A)
- GPRC5A (G protein-coupled receptor class C group 5 member A)
- IMMP2L (inner mitochondrial membrane peptidase subunit 2)
- BBX (BBX high mobility group box domain containing)
- APP (amyloid beta precursor protein)
- MAP4K4 (mitogen-activated protein kinase kinase kinase kinase 4)
- DCBLD2 (discoidin, CUB and LCCL domain containing 2)
- RPL11 (ribosomal protein L11)
- B2M (beta-2-microglobulin)
- UBE3C (ubiquitin protein ligase E3C)
- SMYD3 (SET and MYND domain containing 3)
- FAM13A (family with sequence similarity 13 member A)
- TPM4 (tropomyosin 4)
- TANC2 (tetratricopeptide repeat, ankyrin repeat and coiled-coil containing 2)
- PABPC1 (poly(A) binding protein cytoplasmic 1)
- SLTM (SAFB like transcription modulator)
- RABGEF1 (RAB guanine nucleotide exchange factor 1)
- HNRNPU (heterogeneous nuclear ribonucleoprotein U)
- RPS19 (ribosomal protein S19)
- PCLO (piccolo presynaptic cytomatrix protein)
- ERRFI1 (ERBB receptor feedback inhibitor 1)
- CANX (calnexin)
- CTBP2 (C-terminal binding protein 2)
- LIMCH1 (LIM and calponin homology domains 1)
- FMN1 (formin 1)
- SNX9 (sorting nexin 9)
- DOCK1 (dedicator of cytokinesis 1)
- IQGAP1 (IQ motif containing GTPase activating protein 1)
- FLNB (filamin B)
- EIF1 (eukaryotic translation initiation factor 1)
- EXT1 (exostosin glycosyltransferase 1)
- TRIO (trio Rho guanine nucleotide exchange factor)
- MARCHF6 (membrane associated ring-CH-type finger 6)
- KRT17 (keratin 17)
- ASAP1 (ArfGAP with SH3 domain, ankyrin repeat and PH domain 1)
- PLOD2 (procollagen-lysine,2-oxoglutarate 5-dioxygenase 2)
- CD44 (CD44 molecule (IN blood group))
- RB1CC1 (RB1 inducible coiled-coil 1)
- SERPINE1 (serpin family E member 1)
- MAP3K13 (mitogen-activated protein kinase kinase kinase 13)
- RPL19 (ribosomal protein L19)
- SEC31A (SEC31 homolog A, COPII component)
- YAP1 (Yes1 associated transcriptional regulator)
- ATXN1 (ataxin 1)
- KTN1 (kinectin 1)
- PTMA (prothymosin alpha)
- PAN3 (poly(A) specific ribonuclease subunit PAN3)
- CDCP1 (CUB domain containing protein 1)
- EEF2 (eukaryotic translation elongation factor 2)
- PCBP2 (poly(rC) binding protein 2)
- ASPH (aspartate beta-hydroxylase)
- TP53BP2 (tumor protein p53 binding protein 2)
- SH3D19 (SH3 domain containing 19)
- MAP3K2 (mitogen-activated protein kinase kinase kinase 2)
- RBM25 (RNA binding motif protein 25)
- RAB22A (RAB22A, member RAS oncogene family)
- EHBP1 (EH domain binding protein 1)
- VEGFA (vascular endothelial growth factor A)
- ZNF638 (zinc finger protein 638)
- FBXO34 (F-box protein 34)
- GDI2 (GDP dissociation inhibitor 2)
- UBE2K (ubiquitin conjugating enzyme E2 K)
- NPEPPS (aminopeptidase puromycin sensitive)
- TRIP12 (thyroid hormone receptor interactor 12)
- DARS1 (aspartyl-tRNA synthetase 1)

Decreased expression (100):
MGAT5 MUC16 VMP1 ERN1 INTS6 NALF1 HIVEP3 INPP4B DSCAM HNRNPC PDE10A TBC1D8 MYO10 CTNNB1 SYNGAP1 TAOK3 GRB10 ANXA2 B4GALT5 NCOA3 LRBA KDM2A HSP90B1 ZNF207 YWHAB
NIPBL TGFA WAC EIF3E DGKD PLSCR1 RORA ERBB2 MAML2 PARD3 OXSR1 CCDC47 HS6ST3 ARF1 SETX CYP3A5 RNF19A PPFIBP1 MBD4 COPB2 AFF1 TMEM41B PPP6R3 SLC7A2 OSMR
FOSL2 MBOAT2 ADAM10 SGIP1 HMGCS1 ARIH1 LAMC2 DIP2C SMOC1 P4HB ARID5B RAB11FIP1 PIBF1 ARID2 TIMP3 DIAPH1 DENND1A TNRC18 YWHAE UFM1 LCORL AHI1 IFRD1 TRA2A PTPN12
WIPF2 APBB2 ABTB2 PIAS1 CEACAM6 SETD5 ROBO2 SDC4 PAFAH1B1 YWHAZ UBR5 ARHGAP5 ARHGEF12 ANKRD36C DST FAM13B CCND1 DHRSX SAMD9 CBFA2T2 POLR2A HMGA2 AFF4 UBR3 SMAD2

Gene set: Neratinib (maleate)_NCI-H2122
Neratinib (maleate) perturbation in NCI-H2122 cell line (Tahoe Therapeutics)
